PT-2385
Homo sapiens, Enrichr library LINCS L1000 Chem Pert Consensus Sigs

Set type: genes differentially expressed after treatment with a drug or compound
Resource: https://maayanlab.cloud/sigcom-lincs/#/Download

Up-regulated or higher (247):
ABHD6, ACACA, ACSL1, ACTB, AHNAK2, AKAP7, ANKRD10, ANPEP, AOC1, APOC1, ARPP19, BACH2, BCAP31, BNIP3, C1QA, C1QB, C2CD2, CA2, CA3, CASP2, CCL4, CCNA1, CCNB2, CD14, CD163,
CD38, CD9, CDC42EP4, CDCA4, CDH3, CDK2AP1, CDKN1C, CDO1, CERS2, CHI3L1, CHIC2, CKS2, CLDN1, CLU, CNPY3, COCH, COL1A1, COL5A2, COL6A1, CP, CPA3, CPB1, CRYAB, CSK, CTSB,
CXCL14, CXCL9, CYBB, CYTL1, DBN1, DCLK1, DDX39A, DDX3X, DENND2D, DHX15, DIMT1, DOCK9, DUSP6, EDEM1, EFNA1, EIF2AK1, EIF5A, EPHB4, F13A1, F2RL1, FBN2, FHL2, FIS1, FKBP11, FLNC,
FN1, FNDC3A, FOXC1, FSTL1, G0S2, GBP2, GJA1, GNAS, GPC4, GPR37, GPRC5A, GRB7, GRIA2, GRWD1, GTF3A, GULP1, HAS2, HCLS1, HERPUD1, HMGB1, HOMER2, HOPX, HOXB2, HSPB8, HYOU1,
IFI44L, IFI6, INHBA, INHBB, IPO5, ISG15, JMJD6, JPT2, KANK1, KANSL1L, KDM6A, KIF5C, KRT19, KRT23, KRT7, LAP3, LDOC1, LGR5, LMO3, LSS, LTBP3, LTF, LYPD3, MAFB, MAMLD1,
MDK, MED13, MERTK, MFAP2, MMP1, MMP11, MMP2, MMP7, MPZL2, MS4A1, MS4A4A, MS4A6A, MYD88, MZB1, NAMPT, NCAPD2, NCSTN, NME4, NNMT, NOX4, NR1D2, NUTF2, ORC1, OSBPL10, PARP4,
PCF11, PCMTD2, PCP4, PCSK1, PDGFA, PDK4, PIK3R1, PIN1, PLSCR3, PLXNC1, POLR1D, POSTN, POU2AF1, PPIB, PPIC, PPM1A, PRDX2, PRPSAP1, PSMD10, PTPRE, PTX3, PYGL, RAP2B, RBM48, RBP4,
RBPMS, RGS4, RHOA, RHOB, S100A2, S100A6, SATB2, SC5D, SCARB2, SCGB2A2, SELENOP, SERPINB3, SERPINB4, SERPING1, SGK1, SHROOM2, SIGLEC1, SLC19A2, SLC34A2, SLCO4A1, SMC1A, SMPDL3A, SMURF2, SNTB1, SPP1,
SPRY2, ST6GAL1, STUB1, STXBP1, SYNC, TBC1D9B, TCL1A, TCL1B, TENT5C, TEX10, TGFB1I1, TGM2, TIAM1, TM7SF2, TMEM158, TMEM165, TMEM176B, TNC, TPD52, TPSAB1, TPSB2, TRAPPC3, TRIB2, TRIM2, TRIM29,
TSEN2, TSPAN13, TSPAN6, TUBD1, TXNDC9, TXNIP, TXNRD1, TYROBP, UBB, VAV3, VCAN, VPREB3, VPS28, WASF1, WSB1, ZMYM2, ZNF107, ZNF124, ZNF22, ZNF331, ZNF468, ZNF586

Down-regulated or lower (244):
TREM1, CD34, RASGRP1, SNAI2, FST, CBS, TSPAN8, HCCS, ADD3, ZNF589, RALA, PBX3, CLC, PTHLH, AKT3, PRSS21, LAMP3, SGCE, OPTN, LAMC2, JAM2, PGAM1, PKP2, DCTD, PTGER4,
PEG3, PCK1, TMT1A, TOMM34, CYP26B1, DDB2, KRT18, LIMA1, FCGBP, CTNNAL1, SULT1C2, ACTA2, CD58, LETMD1, SPATS2L, PLA2G4A, DCUN1D4, DDIT4, KLHL3, GADD45A, ACOT7, GREB1, CCNB1IP1, AKR1B10, CDKN1B,
PROM1, FOSB, MAOB, KRT8, SERPINE2, CD93, ARTN, ATF5, IKBKE, PLVAP, BAMBI, DYRK3, AKR7A3, GSTM3, CYP4B1, FGGY, MAB21L2, MEIS1, BCAM, ASPH, AHCY, CXCL12, PRKCQ, NDRG2, NR2F2,
AGTR1, STAR, SERPINB2, RNASET2, PDE2A, RBM47, ORM1, SFRP4, DDT, CHMP3, TMEM231, MTF2, KLK8, KDM5D, DNAJC12, LPAR6, COLEC11, NT5E, PEG10, ROBO1, SLC7A11, LAMA3, BEX3, GNA11, ASRGL1,
NCF2, ACKR3, IGF2BP2, LTA4H, ADGRG6, ERBB4, TOB1, CFAP298, DLK1, MARCKS, CAST, GGCT, HSPA4, DDX3Y, BPI, BAX, SULT1A1, ID3, RXYLT1, SOCS2, CAPRIN2, QPRT, EGFL6, CXCL5, CRELD2,
MUC2, SULT1A2, WFDC1, HSPD1, BHLHE41, NUPR1, PADI2, GRK5, MYB, EIF1AY, ATP1A1, NXF3, TJP3, RPA2, RAD54B, PPP1R3C, CRYBG1, AZIN1, PRPF4, PSMB10, NR3C1, IGFBP2, BST2, GNG11, AREG,
GPX2, CD200, CIRBP, B9D1, TOX, HAUS4, YWHAZ, LSM5, ANXA3, NQO1, RAI14, MLF1, PAPSS2, ARHGAP26, HSD11B2, ABHD4, RRAGD, MAP2K5, NAB1, IFI27, FOS, SCML1, KCTD12, CHST1, IL17RB,
LGALS4, GOLGA8H, CFDP1, EIF4B, GNAQ, CASP7, PDLIM1, THBS3, ECM1, RPS4Y1, TCEAL9, KYNU, ZFP36, LYRM4, MATN2, TRAF3IP2, CTDSPL, CSTA, THBD, IL1A, CAMSAP2, CA9, CES2, CRABP1, DIPK1A,
UGT2B15, DAXX, PRPS2, TSPAN4, SELE, KLF4, ETS2, PCLO, ECI2, BCL2L2, SHC1, CSRP2, COG7, ID4, GMDS, WT1, CA12, PKM, PPP3CA, ADAT1, STX16, TIMM9, NASP, GATA6, FAR2,
RPS26, EXOSC4, TP53I3, MMP19, ITM2A, APOO, SERPINB5, EPB41L1, VEGFA, ARHGEF3, SOBP, RAB13, NOLC1, SPRED2, VNN1, SRPX, UBE2E3, RAB4A, CLEC11A
